# CEACAM8

Organism: Homo sapiens
Source: Harmonizome dataset LINCS L1000 CMAP CRISPR Knockout Consensus Signatures
Set type: gene perturbation
Association: gene-gene associations by differential expression of gene A following perturbation of gene B
Measurement: gene expression by L1000 assay

carcinoembryonic antigen-related cell adhesion molecule 8.  (NCBI Entrez Gene Database, 1088)

Increased expression (250):
FABP4, IFI27, ADO, IFIT1, MX1, HERC6, ISG15, DNAJA3, IFIT3, IFI44L, OAS1, RSAD2, HERC5, WASHC4, IFI6, IGF1, GPX2, IFI44, OAS2, SPINK1, COL14A1, TCN1, AREG, CFD, ISG20,
CXCL14, MX2, DCN, IFIH1, BMP4, BST2, OAS3, COL5A2, DDX60, GREM1, ELK3, CXCL12, S100P, IFIT5, EGR2, ADD3, ASPN, ANXA3, IFI35, TM4SF4, MYO1C, BIRC3, ADIRF, LMO2, SERPINB5,
RASSF2, TRIM22, COL10A1, TCIM, CRISPLD2, OASL, TSPAN8, MMD, CFH, CYTIP, PHLDA1, HBB, IL7R, CSGALNACT1, VWF, LY96, SP110, CD36, APOL1, CHSY1, DPYSL3, LY75, C7, FXYD3, DAXX,
FBLN1, ADAM19, XAF1, HCP5, PCSK5, C1S, MT1H, ID1, ALDH1A3, IL15, MT1HL1, COL11A1, FOXO1, PDLIM5, AKAP12, LUM, LHFPL6, SFRP4, PDZK1IP1, C1R, BICC1, SAMD9, GRK5, F2RL1, JPT1,
MT1E, SPARC, AQP1, CD52, JADE2, RTP4, TAP1, IFIT2, NBL1, GOLM1, PLBD1, PLN, SLC30A1, SLC16A5, ZFPM2, MFAP5, MT1G, RIGI, CSF2RB, MT1F, SFRP1, STAT1, PDGFRL, ELF1, LAMP3,
CA2, ZBTB18, ZNF267, KLK10, IFITM1, CLIC5, IRF7, NDN, ZCCHC24, SORD, CEACAM6, TFPI, TAF1D, ECM2, TXNDC9, HEPH, HSD17B2, EGR3, UBE2L6, ENTPD1, PARP12, VCAN, RAB29, MME, GATM,
GNG11, ALCAM, GULP1, PLAU, MT1X, S100A12, GCNT3, CHST15, WBP1L, ALDOB, PDGFRA, IGF2BP3, SPARCL1, LSM5, CD93, GOLGA8A, NT5E, TESC, IL15RA, GCA, C1orf115, DPEP1, RHOF, CILP, SRPX,
CYRIA, PSMB8, AZGP1, SP100, FSTL1, FILIP1L, CCL21, DKK3, ATF3, FAM111A, DEFA5, ACTA2, FA2H, THY1, ACSL5, CHRDL1, NFE2L3, NTRK2, ASH2L, NFIB, GBP1, ADRA2A, CXCR4, TGFA, GPR137B,
NPY1R, OLFM4, DSG3, PSMB9, CFB, SAMHD1, APOL2, PLSCR1, CLC, SVEP1, MYBPC1, ATP6V0B, TACSTD2, MMP11, TNFAIP6, BIK, WTAP, NIBAN1, NMU, FZD10, SPRR2B, NUP85, LAMA2, ISLR, ZEB1,
XPNPEP1, H1-0, ALDH1A1, ERLIN2, HAT1, KCNJ2, GPR171, MIR22HG, MUC5AC, S100A7, EFNA1, PCSK6, SPRR3, CEP170, PHF11, PPP3CA, ERGIC2, NRBF2, MDFIC, PLPBP, UBE2I, GIMAP4, SGK1, FEZ1, POU2AF1

Decreased expression (250):
SSBP2, COG7, HSPB1, TIMM22, AUTS2, MAP7, SPRED2, EMX2, NVL, ASS1, PEG10, PCSK1, GRIA2, PTGS2, MEN1, INSM1, CA12, AMH, PRUNE2, ALOX5AP, MEIS1, H2BC12, HLA-DQA1, AGAP1, IPO13,
RNF167, SCN3A, MPPED2, LDOC1, ZIC1, HOXC10, MUC16, SCGB2A1, LITAF, COL4A5, TOX, H1-2, CHI3L1, TFPI2, RHOB, GNAO1, ITM2A, TGFBI, GNAS, OBSL1, IRX5, OPN3, BPHL, NEFM, TRIB2,
ARMCX1, INA, CNPY3, ADCY1, BEX1, MLLT3, KIF1A, SLC39A8, SNX7, MKNK1, CD14, DEGS1, TUBB2B, VEGFA, FBN2, TUSC3, CDKN2A, DENND1B, PAPSS2, GPR88, TLN1, BCAT1, DLK1, PFN1, ADAMTS1,
ARHGAP22, RPRD2, DEPTOR, SNHG14, CCDC88A, SRC, SYBU, NDRG1, TOPORS, IGSF1, CGA, KCNMA1, NPR3, SPRY2, TAF9B, WT1, SNAP25, CITED1, RHOBTB3, PPP4R3A, VLDLR, MEA1, REEP1, ZBTB38, NRIP3,
HIP1, DSTN, SELENOP, TUBB2A, PERP, PTN, ENO2, CLIC4, CD9, ACTR2, IGLL1, HOMER2, SLC26A2, FRS2, KCNMB1, ADAM10, APOA2, RCBTB2, ZNF580, PRKCA, CAMK2B, LRRC37A4P, GAL, CD1E, TLE5,
PLOD2, GAP43, ATP1B2, CD177, CLN5, PHACTR1, FAM13A, PPP1R9A, STK26, COL4A6, CASD1, FCGBP, LPCAT1, WFDC2, MEG3, JUND, EFNA5, NLGN1, PNRC1, KCTD12, HBS1L, SDHAF3, LYN, KRT7, TCTA,
POLR2J2, EYA2, CDH2, MORF4L2, MAOA, RRAGA, PPIB, CST6, NPR2, POLR2J4, MS4A12, SV2A, CP, GALNT14, COXFA4L2, EDIL3, ARHGDIB, CACNA2D2, FOXD1, TMEM230, GNA13, S100A11, FIS1, GSR, ANGPT1,
KHDRBS3, CITED2, PLEKHM1, FOCAD, ITM2C, BCHE, GLRB, AKR1B1, PLCB1, DCAF16, SGCG, STMN2, MEIS2, PRUNE1, PHLDA2, MARK4, CTSZ, CYP1A1, YWHAH, NPIPB3, LCP2, NPTX2, FANCL, COLEC12, DOK5,
GLUL, RAB5C, IQGAP1, SNRPN, SDC3, TH, TPM4, SLC14A1, ZNF331, ADARB1, ABCG2, FAIM, KPNA2, RAD21, ACTB, FCER2, BTF3P11, ITPKB, EHMT2, HOXA10, RPL10, ATP8B1, CACNA1A, ABCA3, STEAP3,
ST18, APH1A, PPFIBP1, NCOR1, KCNN2, PNMA2, MAP3K1, DST, CD33, LMNA, P3H2, AGO3, SLC5A6, PDLIM1, ASAP2, LGR5, LEFTY1, CPM, DCT, PGGHG, RPS6KB1, CERT1, PAX6, RETREG1, NONO

Link: https://ncbi.nlm.nih.gov/gene/1088
